Organism: Rattus norvegicus
Source: Enrichr library Drug Perturbations from GEO
Set type: genes differentially expressed after treatment with a drug or compound
Resource: http://www.ncbi.nlm.nih.gov/geo/

Up-regulated or higher (205):
Irak1bp1, Bdh2, Sult1c2, Rab32, Metrnl, Grn, Rhebl1, Rnf145, Acat2, Ly96, Mylip, Pter, Fdft1, Fasn, Gstk1, Ptgfrn, Dcn, Thrsp, Ppm1h, Sfn, Trim59, Atp6v0b, Msmo1, Snn, Bub1,
Ift57, RGD1565975, Cxcr4, Gpnmb, Arhgap22, Sat2, Plin3, Ugcg, Serpina3l, Bhlhe40, Slc66a3, Cdt1, Rnf141, Cyp51, Tm7sf2, Irak3, Ampd3, Zdhhc18, Cpe, Duoxa1, Tprg1l, Cables1, Pmm1, Rragd, Insig1,
Stard4, Bri3, Mgp, Fads1, Hsd17b7, Kcne3, Cdkn3, Mvd, Coxfa4l3, Cep83, Dap, Ly6e, Amdhd2, Sdcbp2, Asns, Tmem170b, Sh3bp5l, Vegfb, Eeig2, LOC690768, Dyrk3, Mcm6, Rab30, Lrat, Lpcat1,
Mid1ip1, Echdc1, Upp1, Tfpi2, Fam111a, Ctsf, Cstb, Kif22, Hes6, Dsp, Ypel2, Adamts1, Gcat, FAM213A, Nhej1, Tmem50b, Dhcr24, Acsl3, Elapor1, Cnppd1, Tcf19, Tmem120a, Mrps18a, Slc38a7, Cyp26b1,
Opn3, Abhd5, Oip5-as1, Dapk2, Pnpla3, Smim29, Scd, Homer3, Tex264, Trip13, Sc5d, Defb1, Arpin, Nsdhl, Uap1l1, Pmvk, Serpina3c, Gipc2, Emcn, Hmgcr, Sptlc2, Stk10, Wfdc2, Stx3, Ropn1l,
Tlcd1, Psat1, Rragc, Hmgcs1, Csrp3, LOC100365715, Eno2, Map3k1, Npc2, Sh3glb1, Oasl, Fads2, Sh3bgr, Cd63, Get3, Aacs, Anxa5, Cotl1, Paqr8, Tsx, Lipa, Akap19, Gltp, Nqo1, Idi1,
Rsad2, Coprs, Nxt1, Gstp3, LOC100363662, Pcsk9, Pea15, Fam167b, Mcm4, Fdps, Lss, Ninj1, Camk1, Mthfd2, Mknk2, Slc6a6, Ilkap, Cln5, Ckap2, Cyp1a1, Tecpr1, Adh1c, Lgals3, Igfbp3, Sergef,
Rufy1, Gyg1, Nek5, Chac1, Med8, Ifit3, Cep290, S100a11, Dpysl2, Gpx2, Il1r2, Rab7b, Pdp2, Srebf1, Cst3, Gnpda1, Gucy2c, Dpp7, Tmem256, Tbcc, Sult6b2, Sgms2, Plscr1, Rpp25, Sqle,
Dusp18, Skap2, Cacnb4, Serpina6, Txnrd3

Down-regulated or lower (395):
LOC103693493 Ugt2b15 Slc45a3 Pros1 Apob Adtrp Tfr2 Hpn UGT2B17 Acsm1 Serpind1 Cyp4f1 Lrp1 Ankrd44 Cyp2j3 Gpd1 Creld2 Aldh6a1 Upb1 Hao2 Nr1i3 Cyp2d4 Rbp7 Enpp2 Decr2
Hsd17b2 Ankh Dao C5 Cndp1 Slc25a20 Gprasp2 C4bpa Zfand2a Ctsh Mgst3 SLCO1A2 Hykk Rbp4 Cyp2e1 Nxt2 Hibch Gchfr Phkb Etl4 Sult2a6 Mgll Bhmt Fbp1 Orc4
Nxpe4 F10 Pdzph1 Ephx2 Mid1 Tcim Slc25a15 Cxcl2 Albfm1 Calr Uox Kif28 Sdr42e1 Acsm5 Aqp9 Cps1 Fabp12 Nr1h4 Slc27a2 Cyp3a18 Cks1b Acp3 Tm4sf4 Tmsb10 Ndrg2
Cyp2d3 Vcam1 Pc Arg1 Pnpo Slc6a12 Cyp2j4 Bbox1 Ggct Cdc50b Adgrg2 Slc37a4 Klf10 Morc4 Anks4b Gys2 Gcdh Cth Enpp3 Dnmbp Dhtkd1 C1s Ociad2 Mdh1 Diaph3
LOC100912727 Dmgdh Cyp2b3 C13h1orf116 Epb41l5 Ca8 Mllt11 Pecr Nags Agxt Agxt2 Cyp4a1 Aldob Ehhadh Reep3 Ppcs Pxmp2 Gjb1 Gca Sds Cyp2d1 Slc50a1 Col18a1 Sult1b1 Masp2
Sult1a1 RGD1309362 Kyat3 Cd36 Eci2 Abca8a Lox Hao1 Txnip Arrdc4 Apoc2 Ces1d Sec14l2 Cfhr4 Bckdhb Gjb2 Hspa1a Ces2c Sec24a Pbsn Fmo3 Cyp4f4 Rapgef4 Onecut2 ZFP446-PS1
Shc4 Abcb4 Maob Mfsd6 LOC100912981 Fxyd1 Acmsd Slc25a25 Col4a5 Scara5 Mospd3 Sec24d Abcc6 Dixdc1 Bphl Cemip Sardh Arhgef26 Slc26a1 C5h1orf210 Hspa5 Kctd6 Hsd17b12 Elovl2 Trhde
Nr1i2 Cyp8b1 Acad11 Agmo Pcyox1 Rprm Hgd Cyp2f4 Ftcd Rbl2 Hal Hspa4l Melk Aldh4a1 Angptl4 Apoc4 Glyctk Amt Plpp3 Plg Phyh Aldh9a1 Tent5c Sec11c Slc13a5
Pon3 Cpt1a Glyatl2 Serpinf2 Gstt3 Paqr9 Pfkfb1 Jun Ganab Aqp8 Nnmt Amy1 Cfh Psme4 Akr7a3 Kynu Rrbp1 Smoc1 Nfia Omd Cyp7a1 Slc33a1 Dusp5 Gnmt Aass
Palmd Zfp354a Miox Pdia4 Alcam Fbxo9 Apon Mafb Amy2a3 Slc22a18 Acot12 Fn1 Ifgga2l1 Cfhr1 Cyp4a3 Lcat Abcb1a Akr1e2 RGD1559600 Aldh1a1 Akr7a2 Fggy Ifih1 Gls2 Sec16b
Gamt Azgp1 Acsm3 Cyp2b2 Usp2 Aadat Eif4ebp3 Zfp467 Ptpn21 C5l1 Hyou1 Hmgcs2 Mbl2 LOC100365106 Tmem176b Idh2 Nucb2 Dhrs3 Oplah Gstz1 Filip1l Acot4 Bhmt2 Acox2 Gsta3
Cldn1 Dhdds Smpdl3a Hnrnph3 Cyp3a23-3a1 Coq8a Cited2 Hspa1b Mgat2 Id2 Fbxo30 Acad10 Maoa Hnrnpll Gckr Cyp2a2 Slc22a7 Bhlha15 Sdf2l1 Hsph1 Hspb1 Atxn7 Cyp26a1 Ttc36 Cideb
Hnrnpa0 Tbc1d24 Acot1 Slc31a1 Ca5a Pck1 Acadvl Iyd Dnase1l3 Gsta1 Mlc1 Dnajb1 Afmid G6pc1 Ddah1 Fah Acat1 Got1 Slc4a4 Hsd17b6 Cldn3 Itpr1 Gadd45g Sirt3 Reep6
Slc10a1 RT1-S3 Aspa Mttp Asgr1 Gnb5 Slc7a11 Adora2b Tspo Sdc2 Tead1 Hacl1 Rig1 Mtarc1 Dennd2b Haao Plcb1 Ccn2 Them7 Vom2r45 Ppp1r3c Cyp2a1 Abcb11 Gpld1 Agmat
Fabp7 Acaa2 Plin5 Polg2 Elovl3 Tle1 Znf750 Tmem176a Dpyd Decr1 LOC100363441 Selenop Hsd3b5 Akr1d1 Fgf21 Tkfc Vnn1 Bhlhe41 Adhfe1 Mmp15 Selenbp1 Cbs Tbc1d31 Fndc10 Cd59b
Ces1f Ca14 Ugt2b Pex11a Nipsnap1 Timeless Acy3 Sel1l Pigr C8a Hsp90b1 Gpm6a Clec4f Glyat Sulf2 Fibin Aox1 Pzp2 LOC100363863 Tm6sf2

Gene list: 1-(4-Methoxyphenyl)piperazine 269722 rat GSE68785 sample 3689
Study: GSE68785
